Gene list: Cultured Synaptic Activity-Regulated Adaptive GSE88773 1
Species: Homo sapiens
Database: Enrichr library RNAseq Automatic GEO Signatures Human
Study: GSE88773
Set type: genes differentially expressed between conditions of a GEO RNA-seq study

Up-regulated or higher (250):
ARL2-SNX15, MIX23, MOSPD2, CFAP157, HABP4, CENPI, SACM1L, RP11-144L1.8, TMEM170B, KCTD20, IL7, LIPG, FOSL2, GNB4, CEMIP, FBXO34, SLC11A2, PEG10, CAMTA1, PLPBP, SULT1A4, GLA, SOX1, NAB1, NGLY1,
RP11-426L16.10, USP12, CEP43, GLRX2, UBASH3B, SYT4, ZPR1, ODCP, FBXO33, SQLE, GEM, HECA, AKNAD1, ERCC4, LRRC2, RYBP, HTR2A, AFAP1L1, ISG15, SS18L2, NUDT15, MFHAS1, AC073333.1, PMS2P5, NR4A3,
RP5-994D16.11, DCAF10, GDF11, CLK1, EME1, C7orf25, CREM, FOSB, NCAPD3, INSIG1, NPAS4, SLC25A51, LRR1, PDE10A, ING1, LBH, SLC12A2, HMGCR, RPAP3, PPP1R3D, CSRNP1, OSBPL3, KIF14, DSEL, C4orf33,
GNB5, REM2, ZNF10, TSPYL4, CKS2, NR4A2, RPL9P7, RIPPLY2, SLC2A3, SELENOK, FYTTD1, CORIN, SPRY2, SMIM22, WDR26, ATP1B1, ERP44, RP11-465B22.3, HOMER1, RGS16, STXBP5, SERTAD4BP, PER1, SCN1B, RGS4,
TC2N, TNFRSF11A, DPP8, TROAP, CDRT4, STC1, GPR75-ASB3, B4GALT6, SLC26A10P, CH507-396I9.7, URGCP-MRPS24, SRPK1, PRDM6, VGF, TLCD4-RWDD3, DIO3, JOSD1, CITED1, HIPK3, SLC25A25, NEFL, SYAP1, ATP2B1, TENT4B, AC104534.3,
IDI1, GABRA4, RP11-240B13.2, MAPK6, DUSP4, RGS2, PLEKHB2, CH507-42P11.8, PPARGC1A, ELOVL5, TUNAR, LRRC4, GABRQ, HMGCS1, TENT5A, CALU, NEMP2, ETF1, PDZD8, ZC3H12C, OTULIN, AC073065.3, CALCB, CHTOP, ZFP36L2,
ACAT2, TASP1, SCD, FBXL21P, TCEAL5, CPOX, IFI44L, ZFP36L1, FBXO4, HSPA14, SC5D, TRIB1, ZNF365, B3GALNT2, NR4A1, NFKBIZ, CYP51A1, PTP4A1, C15orf61, MAGEL2, SLC71A1, TIPARP, PITPNC1, RABIF, SGTB,
FBXW11, RPS6KA3, RNF19A, PRKCI, TFRC, GPHRB, DUSP5, BDNF, KPNA2, NAMPT, SNRNP48, LPGAT1, SLC17A5, ULK4P1, HIC1, PDP1, CSGALNACT2, ETV5, RHOQ, NFIL3, EIF4A3, SIK1, SELENOI, RP5-864K19.6, RFXAP,
ELOVL7, SOCS4, MFAP3L, UQCC5, ZBTB21, DCUN1D3, PRIM2, RRAD, GCH1, TTC29, MKRN2OS, RP4-777O23.3, TMED7-TICAM2, SYT13, IRF2BP2, AKIRIN1, LGI2, TMEM71, ZNF331, MVD, GSPT1, C2orf69, ROR2, NPTX1, RARA,
DOK5, SCG2, MIDN, NUP50, ACSL3, RBM18, RASSF8, RAB22A, PARPBP, PGM2, PCSK1, KCMF1, JUND, USP15, RP11-831H9.11, PRKAA1, GXYLT1, REL, NDEL1, STAM2, ZC3H12B, ADCYAP1, TMEM200A, AMD1, MYO18A

Down-regulated or lower (250):
ABC13-47488600E17.1, AC006011.4, AC009133.23, AC098614.2, AC234582.2, ACADS, AFAP1L2, ALOX12B, AMIGO1, AMOTL2, ANG, ANKDD1A, ANKRD20A2P, ANKRD20A3P, APLN, ARFGAP2, ARID5B, ARMC6, ATP2A3, BLOC1S3, C14orf93, C1QTNF2, CASZ1, CATSPERB, CAV2,
CDPF1, CFHR1, CH17-64J14.4, CHDH, CHRNB4, CHST14, CIB1, CLDN5, CMTM8, CNTN3, CNTNAP3P2, COL9A3, COX6A1P2, CTD-2021A8.3, CTD-2026D20.3, CTD-2561J22.2, CTD-2616J11.11, CTTNBP2, DBX1, DDX28, DEPTOR, DLEU7, DNPH1, DSTNP1, DYDC2,
DYRK1B, EEF1A1P4, EEF2KMT, EIF1AXP1, EIF3CL, EMC9, ERAL1, EXOC3L1, F8A1, FAM185BP, FAM86B2, FAM86JP, FAN1, FBN2, FOXD4L3, FRAT2, FUT1, FZD1, FZD8, GALK1, GAS2, GATA3, GEMIN4, GPANK1, GPR68,
GPR88, GPX7, GRM1, GTF2H2C, GUSBP5, H2AC15, H2BC26, H4C3, HAPLN4, HCG27, HEBP1, HEXIM2, HIRIP3, HMGCL, HRC, HSD17B14, HSPA1A, HSPA6, IER5, IL34, INO80B-WBP1, ITFG2, ITPRIPL2, JAK3, JMJD4,
KCNA5, KCNIP3, KCNRG, KDM4D, KEAP1, KLHDC9, LIAS, LIMD1, LKAAEAR1, LL0XNC01-16G2.1, LMOD3, LOXL1, LTC4S, MACROD1, MADCAM1, MAP1LC3C, MAP2K5, MED11, MKS1, MNMIP1, MOCS1, MRM1, MRPS24, MUM1, MXRA5,
MYCN, MYH7, MYO15B, NAIF1, NBR2, NMNAT3, NMUR1, NPAS1, NUDT18, OPRL1, ORAI1, PAFAH2, PARP12, PARP3, PDE11A, PDK1, PFKFB3, PGM5, PITHD1, PLCH1, PLD6, PLOD1, PMS2P3, POTEE, PPOX,
PPP1R10, PRKCH, PROCA1, PROKR1, PRRG3, RAE1, RAG1, RASA3, RCOR2, RDM1, RFX2, RIBC1, RIMBP3C, RIN2, RIOX1, RNF2P1, RP11-216L13.17, RP11-248C1.3, RP11-321N4.5, RP11-468E2.2, RP11-47I22.4, RP11-514P8.7, RP11-61L23.2, RP11-694I15.7, RP11-697E2.6,
RP11-977G19.10, RP4-740C4.5, RPL13AP5, RPL41P2, RPL4P4, RPL7P9, RPS2P7, RSPH10B, SEC14L5, SFRP4, SFRP5, SH2D3C, SHANK3, SLC16A3, SLC25A35, SLC27A3, SLC29A3, SLC35E1P1, SLC45A3, SMG1P4, SORBS2, SOX21, SPAG11B, SPATA18, SPOCD1,
SSR4P1, STAR, SYCE1, TBC1D26, TBCC, TCF15, TFDP2, TGM2, THEMIS2, TMCO4, TMEM187, TMEM79, TNNI1, TOX2, TP53, TP53I13, TRAPPC12, TRERF1, TREX1, TRIM27, TSPYL3, TSSK6, TTC38, TVP23C-CDRT4, TWNK,
TXNIP, TXNL4B, UBALD2, UBE2FP3, UCN, UPK3B, XPC, XRRA1, YIPF2, ZBTB3, ZC2HC1C, ZC3H4, ZDHHC1, ZNF114, ZNF135, ZNF185, ZNF215, ZNF296, ZNF438, ZNF474, ZNF503, ZNF517, ZNF8-ERVK3-1, ZSCAN25, ZSWIM3
